Perturb_1222_KD_HAL7_SRP073678
Homo sapiens, Harmonizome dataset PerturbAtlas Signatures of Differentially Expressed Genes for Gene Perturbations

KD perturbation targeting HAL7 in B-cell precursor leukemia cell BLaER1 cell line (Study accession: SRP073678) (PerturbAtlas)

Set type: gene perturbation
Association: gene-gene perturbation associations by differential expression of gene A following perturbation of gene B
Measurement: gene expression by RNA-seq

Increased expression (5):
CPM, RAD9B, ACAT2, RBIS, CALML4

Decreased expression (4):
- ZNF740 (zinc finger protein 740)
- AKAP19 (A-kinase anchoring protein 19)
- SLC35A5 (solute carrier family 35 member A5)
- ZFP36L1 (ZFP36 like 1 zinc finger CCCH-type)
